Organism: Homo sapiens
Source: Harmonizome dataset CMAP Signatures of Differentially Expressed Genes for Small Molecules
Set type: small molecule perturbation
Association: gene-small molecule associations by differential expression of gene following small molecule perturbation
Measurement: gene expression by microarray

Increased expression (99):
A4GNT, ADAP2, AFG2B, ALG12, ALK, ARIH2, BACH2, BEGAIN, BMP8B, C1QL1, CACYBP, CDKN1C, CLN6, CNOT4, CPNE7, CPT1A, CSHL1, CST4, DBP, DEPP1, ELOVL5, EN2, EPS8L1, ERG, EXD3,
EXOC6B, FARP2, FGFR1, GABPB1-IT1, GIT1, GLB1L2, GLS2, GRM7, HTR1E, IHH, JUND, KDELR3, KMT5A, LHPP, LMNA, LRP1, LRRK1, MAPK11, MC2R, MIIP, NFKBIL1, NOP14-AS1, NOTCH2, OSBPL10, PCIF1,
PDE10A, PEX5, PGAP4, PHLDB1, PIGC, PKP3, PLD1, PRKG2, PROC, PSD3, PTCRA, RAB28, RAB35, RARA, REC8, REST, RGS10, RNF122, RUNX1, SCARB1, SCN5A, SLC16A3, SLC25A37, SLC4A4, SLC4A8,
SOX21, SPATA6, SPSB3, SPTB, SSTR5, STS, TAB1, TEDC2, TGFA, TMEM231, TMEM259, TNS4, TRIM23, TSPAN8, UCP2, URB1, USF2, USP48, USP7, VGF, VLDLR, WIPF1, ZC2HC1C, ZNF93

Decreased expression (99):
- ZNF408 (zinc finger protein 408)
- SNHG20 (small nucleolar RNA host gene 20)
- GBX2 (gastrulation brain homeobox 2)
- CLSPN (claspin)
- ASPSCR1 (ASPSCR1 tether for SLC2A4, UBX domain containing)
- TRIM66 (tripartite motif containing 66)
- PPP1R9A (protein phosphatase 1 regulatory subunit 9A)
- MICAL3 (microtubule associated monooxygenase, calponin and LIM domain containing 3)
- ACTR3B (actin related protein 3B)
- PLCB3 (phospholipase C beta 3)
- LOC730101 (uncharacterized LOC730101)
- IPPK (inositol-pentakisphosphate 2-kinase)
- PLCD1 (phospholipase C delta 1)
- TMEM120B (transmembrane protein 120B)
- BCL2L2 (BCL2 like 2)
- PLEKHG6 (pleckstrin homology and RhoGEF domain containing G6)
- CGREF1 (cell growth regulator with EF-hand domain 1)
- PCOTH (prostate and testis expressed opposite C1QTNF9B and MIPEP)
- CRELD2 (CRELD disulfide isomerase 2)
- SH3BGR (SH3 domain binding glutamate rich protein)
- TMEM183A (transmembrane protein 183A)
- PPBP (pro-platelet basic protein)
- NBEAL2 (neurobeachin like 2)
- PACSIN3 (protein kinase C and casein kinase substrate in neurons 3)
- CPAP (centrosome assembly and centriole elongation protein)
- TRMT2A (tRNA methyltransferase 2A)
- OSGEPL1 (O-sialoglycoprotein endopeptidase like 1)
- ZNF137P (zinc finger protein 137, pseudogene)
- WRAP73 (WD repeat containing, antisense to TP73)
- RABL6 (RAB, member RAS oncogene family like 6)
- TMEM254 (transmembrane protein 254)
- TNKS2 (tankyrase 2)
- MRPS34 (mitochondrial ribosomal protein S34)
- IRF2BP1 (interferon regulatory factor 2 binding protein 1)
- CLUH (CLUH binding protein of NUMT mRNA)
- RBM28 (RNA binding motif protein 28)
- BNC1 (basonuclin zinc finger protein 1)
- F3 (coagulation factor III, tissue factor)
- ZNF787 (zinc finger protein 787)
- ERAP2 (endoplasmic reticulum aminopeptidase 2)
- FBXW12 (F-box and WD repeat domain containing 12)
- GALNS (galactosamine (N-acetyl)-6-sulfatase)
- AP3M2 (adaptor related protein complex 3 subunit mu 2)
- HSF2BP (heat shock transcription factor 2 binding protein)
- TUBA3C (tubulin alpha 3c)
- ZNF324 (zinc finger protein 324)
- AKR1B10 (aldo-keto reductase family 1 member B10)
- GSR (glutathione-disulfide reductase)
- HYAL3 (hyaluronidase 3)
- LRP5L (LDL receptor related protein 5 like (pseudogene))
- WDR37 (WD repeat domain 37)
- STARD13 (StAR related lipid transfer domain containing 13)
- PLCG2 (phospholipase C gamma 2)
- DRC8 (dynein regulatory complex subunit 8)
- RAD54L2 (RAD54 like 2)
- KLHL28 (kelch like family member 28)
- PLAC8 (placenta associated 8)
- AFAP1 (actin filament associated protein 1)
- ZBTB48 (zinc finger and BTB domain containing 48)
- RNF121 (ring finger protein 121)
- IFIT2 (interferon induced protein with tetratricopeptide repeats 2)
- UBQLN4 (ubiquilin 4)
- TNFSF12 (TNF superfamily member 12)
- STK16 (serine/threonine kinase 16)
- ZBTB3 (zinc finger and BTB domain containing 3)
- RPUSD2 (RNA pseudouridine synthase domain containing 2)
- FKBP10 (FKBP prolyl isomerase 10)
- ZNF671 (zinc finger protein 671)
- NABP2 (nucleic acid binding protein 2)
- MAPK3 (mitogen-activated protein kinase 3)
- NDEL1 (nudE neurodevelopment protein 1 like 1)
- TRAPPC2 (trafficking protein particle complex subunit 2)
- ARMC6 (armadillo repeat containing 6)
- ZNF767P (zinc finger family member 767, pseudogene)
- ABCB8 (ATP binding cassette subfamily B member 8)
- BMERB1 (bMERB domain containing 1)
- CD302 (CD302 molecule)
- TTPAL (alpha tocopherol transfer protein like)
- TH (tyrosine hydroxylase)
- MYL12A (myosin light chain 12A)
- SYT17 (synaptotagmin 17)
- HIRA (histone cell cycle regulator)
- PLXNB3 (plexin B3)
- BRIP1 (BRCA1 interacting DNA helicase 1)
- FSTL3 (follistatin like 3)
- SUPT3H (SPT3 homolog, SAGA and STAGA complex component)
- HMOX1 (heme oxygenase 1)
- GUSBP3 (GUSB pseudogene 3)
- RCBTB2 (RCC1 and BTB domain containing protein 2)
- GATAD2A (GATA zinc finger domain containing 2A)
- SERINC5 (serine incorporator 5)
- DEAF1 (DEAF1 transcription factor)
- GCC1 (GRIP and coiled-coil domain containing 1)
- LAMA5 (laminin subunit alpha 5)
- NALF1 (NALCN channel auxiliary factor 1)
- CCS (copper chaperone for superoxide dismutase)
- MTMR9 (myotubularin related protein 9)
- DPY19L2P2 (DPY19L2 pseudogene 2)
- BGLAP (bone gamma-carboxyglutamate protein)

Gene set: nifenazone-2122
